Organism: Homo sapiens
Source: Enrichr library Drug Perturbations from GEO
Set type: genes differentially expressed after treatment with a drug or compound
Resource: http://www.ncbi.nlm.nih.gov/geo/

Up-regulated or higher (268):
AMOTL2, FLNA, LRPPRC, CCNB1IP1, CHST6, RRAGC, TUBB6, SDCBP, FNTA, PSAP, EIF6, PTTG1, RBM15, KARS1, FOSL1, KRT18, PLK2, GLYR1, PPP1R15A, KRT8, BAMBI, FAU, H2BC12, ADM, RAE1,
RND3, JAG1, PFN1, RPSA, ADI1, STX3, EIF3D, CKS1B, HOXC6, MEST, SLIRP, PLK1, RPL23A, PNP, UQCR11, RPL12, NUP107, RPS26, MKNK2, RPL32, SNRPA1, UPF3B, STEAP1, S100A10, CKB,
NDUFC1, UBA1, MTCH1, MDK, H2AC18, SPARC, CCN1, TUBB3, RPL39, TRIB1, PABPC1, RPS27, CDC20, H2BC9, TMEM59, ANXA1, ARHGAP29, TUFT1, FUCA1, BLCAP, RPL19, TOP2A, RPS3A, FADS3, ATP5IF1,
POLR2L, CST3, ALDOA, TPT1, ARPC5L, HLA-A, SYF2, EBNA1BP2, UROD, MMP3, PABPC3, LBH, TMA7, POLDIP2, RNASET2, RPLP1, FSTL1, TUBA1C, TWIST1, DPF2, COXFA4, KHDC4, CCDC86, IFITM3, EFNB2,
ACTB, HJURP, TIMM8B, SLC35F2, ANXA2, IFRD1, CLU, RPS24, SHC1, TPM1, RPS12, ATP6V1D, H2AC25, VOPP1, CKS2, SMAGP, PTX3, RAB13, ZYX, GAPDH, ZNF280A, CRY1, RUVBL2, CDC25B, CES1,
PRNP, PHLDA2, RPL11, COX6A1, MSX1, HEXB, ITM2A, YPEL5, NR0B1, ARMCX6, TUBB2B, HCLS1, AP2M1, PLTP, UBE2C, FLNC, ATP6V1G1, H2BC5, VIM, NOP53, OAT, NFKBIA, SPTAN1, FKBP1A, DNAJB6,
RPL28, SF3B5, IER5, HACD1, GLA, RAB31, IDH3B, LASP1, SERPINH1, SCNM1, ENY2, BZW2, NOSIP, RPL4, FAM53C, CCT7, DPM1, TACC3, APLP2, EIF3B, TUG1, RIN2, CDC37, SAFB2, RPS19,
CTSL, NET1, LAMB1, GLRX, CLTA, NXF1, TAX1BP3, GADD45A, PLS3, TPM2, FTH1P5, TMSB10, UBA52, SNAP23, WASHC2A, EMC7, KIF20A, RCN1, USP11, ATP1B3, TAGLN2, HSPB1, IGFBP4, THY1, NCOA4,
TNFAIP6, CDIPT, CEBPB, IMPDH2, BTG1, NPC2, EIF2B2, ATP5F1E, PKIG, BIRC2, CD24, PSME2, RPS23, SDC4, RGS5, ELOB, CD63, H2BC6, TYRP1, DDX21, GLRX5, EIF5, SLC5A3, ARL6IP1, MMP1,
ATP5MG, H2AC6, TRIB2, TOR1B, MAFB, FABP5, IER3, NOTCH2NLA, AURKA, MAP1LC3B, TFPI2, ZDHHC11, LSG1, CFL1, RPL24, WASHC2C, PODXL, RPS18, LY96, EPHB3, EEF2, IFT20, ARMCX3, COX6B1, MYL6,
NPY, RPL27A, EIF4A3, EPHA2, ATP1A1, ACTN1, AKAP12, LSM1, LRRC47, SUPV3L1, CXADR, MAFF, RAB5IF, VPS35, GOLGA7, CCN2, PEA15, DDIT3

Down-regulated or lower (332):
AARS1, ACAT2, ACOT13, AHCY, AKR1A1, ALDH18A1, ANP32B, ANP32E, ANXA7, AP2S1, APEX1, APIP, APOO, ARHGEF6, ASCC3, ASNS, ASNSD1, ATF4, ATP5MC2, BASP1, BMPR1A, BRD7, BZW1, C1QBP, CAPNS1,
CAPRIN1, CARHSP1, CBS, CBX1, CCNG1, CCT2, CCT5, CDK14, CENPU, CETN2, CHCHD2, CHCHD3, CISD1, CKAP4, CLTC, COCH, CSE1L, CTCF, CYC1, CYP51A1, DAPK1, DCLRE1A, DCP2, DCXR, DHCR24,
DHCR7, DHX15, DKFZP564C152, DLD, DPYSL2, DUT, EDF1, EIF2B3, EIF2S3, EIF3C, EIF3L, EIF4B, EIF4EBP1, EMG1, EPB41L2, EPRS1, ERP29, ESD, EXOSC8, FADS1, FADS2, FAF1, FAM171A1, FASN, FBN2,
FDFT1, FDPS, FEN1, FNBP1, GARS1, GCSH, GDI2, GET1, GINS1, GINS2, GLG1, GLO1, GMFB, GMNN, GMPS, GNB1, GNPAT, GOT1, GPX4, GSTA4, H1-10, H2AZ2, H4C3, HACD3, HAT1,
HAX1, HEATR1, HINT1, HIRA, HMGB1, HMGCR, HMGN2, HMGN3, HNRNPA2B1, HNRNPA3, HNRNPK, HNRNPR, HOOK1, HPRT1, HSD17B12, HSD17B4, HSD17B7, HSP90AB1, HSPA1A, HSPA4, HSPA5, HSPA9, HSPD1, IARS1, IDH1,
IDI1, IER2, ILF2, IMMT, INSIG1, IRAK1BP1, IRS2, ITFG1, ITGB3BP, JAK1, LDHA, LMNB1, LPCAT1, LSM2, LYPLA1, MACROH2A2, MAGED1, MAN2A1, MAP1B, MAPK6, MARCKS, MARS1, MATR3, MCM6, ME1,
MELK, MGST3, MIF, MLH1, MLLT11, MMADHC, MMD, MORF4L1, MRPL12, MRPL15, MRPL17, MRPL3, MRPL39, MRPL42, MRPS35, MSH2, MSMO1, MSN, MTHFD2, MTMR4, NAE1, NDUFAB1, NDUFB6, NDUFS2, NDUFS5,
NDUFV2, NELL2, NHP2, NIPSNAP2, NME4, NONO, NOP10, NPY1R, NPY5R, NR2F2, NRDC, NSMCE4A, NUCKS1, NUDT11, NUTF2, OAZ1, OLFML3, P4HB, PAPOLA, PARP2, PBK, PCBP1, PCCB, PCDH7, PCLAF,
PCNA, PDE1A, PDIA3, PDIA4, PDIA6, PFN2, PGAM1, PGD, PHB2, PHF10, PHGDH, PHIP, PIR, PLA2G4A, PLVAP, POGK, POLA1, POLR2G, POLR2I, POLR3K, PPA2, PPIB, PPID, PPP1CC, PPP3CA,
PRAME, PRDX4, PRIM1, PSAT1, PSMA1, PSMA3, PSMA4, PSMA5, PSMA7, PSMB1, PSMB2, PSMB4, PSMC1, PSMC2, PSMC3, PSMC4, PSMC6, PSMD1, PSMD14, PSMD3, PSMD7, PTGES3, PTK2, PTMA, PTPRK,
RAN, RBBP4, RBBP7, RBBP8, RBM39, RDX, RHOA, RNF138, ROBO1, RPA1, RPA3, RPL10A, RPL3, RPL36AL, RPS16, RPS25, RRM1, RRM2, RSL24D1, RTN3, RTN4, RUVBL1, SAE1, SARS1, SCD,
SEC61G, SELENOT, SH2B3, SHMT2, SLC24A3, SLC25A6, SNRNP25, SNRPF, SNX3, SOD1, SOX11, SQLE, SRI, SRSF1, SRSF2, SRSF3, SRSF9, SSR2, SSRP1, STRA13, TALDO1, TARS1, TBCB, TCEA1, TM9SF2,
TMED10, TMEM106C, TMEM109, TMEM97, TMSB15A, TOMM7, TOP2B, TRA2B, TRIB3, TRMT112, TRMT5, TSPAN13, TUBA1A, TUBB, TXNDC5, TXNL1, TXNRD1, UBE2D3, UBE2E3, UBE2N, UCHL3, UCK2, UFC1, USP14, VCP,
VDAC1, WARS1, WDR12, XPOT, XRCC5, YARS1, ZWINT

Set: doxorubicin, 2xEC50, 3 d 31703 human GSE6930 sample 3264
Study: GSE6930
